# FOXP1 (DataSet_01_208)

Organism: Homo sapiens
Source: KnockTF
Method: differential expression after knockdown or knockout of a transcription factor or cofactor; direction is not given

Most changed genes, in the source's order (500):
SYNPR, MIA2, EPYC, PITX2, GPAT3, GRK7, CMA1, MEST, BTBD3, FLG2, NLRP10, ZNF705G, RDH16, TXK, CYS1, CSNK1A1P1, RHOBTB1, GAS8-AS1, APOF, ABCA12, PROM1, GASK1A, XIRP1, TTLL13, CCDC83,
LRRC31, PF4V1, PCDH8, DPPA2, MATN3, LINC01551, PDCL2, TMEM270, REDIC1, GUCY1B2, TTC36, LHFPL5, SLC30A10, GNG13, ZNF517, DUSP15, LRRTM4, ART3, SIRPB2, ADGRD2, MMP10, DPPA5, BTN1A1, DAB2, LRP1B,
TREML1, SPINK4, AQP11, OR7C1, HBD, EPHA6, ZNF324, CTNNBIP1, CD5L, CPA6, RFPL1, ANKS3, NTSR1, A4GALT, ZNF366, CIDEB, SLC19A4P, CYP4Z1, AGXT2, CIMAP2, ZNF470, LRFN3, FAM178B, TTPA, NECTIN3,
SCGB1A1, SEL1L2, VGLL2, CBY2, SPEM2, RANBP3L, OR2F2, CLSTN2, FMO6P, IL12RB2, ALOX12, CD1B, SMPX, CCL16, GYPE, DPY19L2, DDX19B, SERPINB4, TMEM71, GCG, OIT3, PPARG, SCG3, CDH20, CFAP300,
KRABD2, SCGB3A1, LEMD1, ZNF792, PRNT, VIPR1, UBXN11, RD3, ISM2, IL26, C8G, PVALB, CRLF1, CCL8, MYF5, TEKT2, ZNF204P, NRG4, HOTAIR, SERPINB2, KRTAP3-3, C1QTNF12, PPP4R3C, GHRH, PABPC4L,
KRT16, UMODL1, PGR, DPEP2, CLIC3, GPX8, CETN1, STX5, KCNK2, PLA2G2F, RAB17, LAMP3, CCDC81, ENPP6, PCDHAC2, GPR15, SLC10A2, CYP7B1, SOX17, TBC1D28, IGLL1, LEP, ROR2, PYGM, KRTAP2-1,
SHISA7, NOX4, FOXF1, SLC5A7, GPR171, IL18R1, BPESC1, GCKR, TMEM31, CARD18, MST1R, MLC1, SHISA2, TEK, SLC26A3, SEMA4G, PLPPR4, PPDPFL, XPNPEP2, PCDHGC5, PRR15, NKG7, ZNF157, GGT1, NOVA1,
DLL4, SOX18, CLEC3A, ACOT4, UCA1, CCL23, PSCA, FOXJ1, ACMSD, IQCC, LOC284578, DUSP21, C7orf33, FAM170B, CALB1, MGAT4C, ZFP3, CDH17, OR2L13, DMRTA2, SCN3B, CFAP47, ANO5, INSM2, SCARNA2,
LRRIQ1, PALM2AKAP2, PTPRT, VSTM1, UBASH3A, SOD3, PHOSPHO1, PRSS33, CRCT1, RGN, SLC26A8, CYP2S1, MEX3B, PROK1, STAR, TMEM145, STAP2, PROK2, CAPN8, FOXD2, MMP21, RAB9BP1, TAFA2, LOC100505478, PADI1,
SNORA74A, SPINDOC, GDF3, PRR18, SPZ1, LOC100132077, PRLHR, ODAPH, GRIK3, CHCT1, S100P, LRTM1, ASB15, LY6E-DT, PDLIM3, KIAA0087, IGSF21, PCDHGA8, SYT8, LOC729970, ROBO3, SCN3A, SULT2A1, P3H4, WWC2,
GOLGA7B, PLD3, PSMA8, KCNN1, RGS9BP, DEPDC7, MYH1, ANO8, ST6GALNAC6, GPR84, PNPLA1, ADAMTS1, KRTAP4-7, CRY1, SLC27A3, GK2, METTL27, C3orf18, LOC1720, LOC441454, LIPG, PRRG1, ZSCAN23, RXRG, FABP1,
PTGS2, ULBP2, ARSJ, TMEM169, GREM2, KIRREL3, AOC3, TCAM1P, CRYGB, ALDH1A2, HSPB3, NOL4, GZMA, TSPAN11, HORMAD1, NCKAP5, EGLN2, SEMG1, CGA, KCNA2, RERGL, CHST15, CCR3, CIMIP1, CASP5,
OTC, SNAI3, HSPB9, DYNLT5, KIAA1614, PAPLN, DBNDD1, CAPN12, TGM5, PTK7, PLCH2, AFP, OPRK1, IL17A, SLC35F4, HTR3B, ADAM11, ID1, P2RX1, HOXC12, ZNF572, PLEKHN1, NOP53, TPSD1, SLC5A11,
LHFPL3, GALR1, PRG3, LINGO2, SLC13A4, SFTA3, FAM186B, PRKD1, IFI27, SP5, HBZ, ASCL3, PDYN, CBX8, LDHAL6B, BMX, EPHB3, CCK, KRT33B, TRAPPC14, ATP6AP1L, KCNJ11, IL9, TLL1, PROX2,
KLHL13, WTIP, KRT85, TMPRSS4, GYS2, KISS1, CST2, PEX11G, P2RX6, ADGRB3, P2RX3, DNAJB7, LEMD2, ADCY6, SMIM43, TUBAL3, CA7, NPTX2, FAM110C, BEX2, CTSD, PLCD1, CLDN8, CHN1, COL19A1,
POLR2J2, OR7A17, ADAM32, DRC12, PLB1, TMEM121, C10orf71, LOC340017, ICAM4, FABP2, RNASE6, HSPA2, S1PR3, LOC400654, C20orf173, GPA33, ARC, NFE2, DHRS3, DSG4, CDH16, OCA2, PRICKLE3, EPHX2, GREM1,
HAS1, TNS2, CST7, CFP, TMEM150B, CFAP97D1, ECHDC2, PCDHGA1, ALDH1A1, ITGA10, SSTR3, SLC34A2, ZBED2, AK1, SLC30A2, PAK6-AS1, ST6GALNAC2, ZCWPW2, DEFB119, DNAJC5G, KCNK17, MYOZ1, CCN5, PAX4, CD160,
SPTBN2, GNAT2, IGFBP3, SH3RF3, VNN1, CTSF, KCNV2, KRT20, HAPLN2, P2RY2, DEFB108B, HOXC13, CHRDL2, KRT72, LOC389332, TNNT2, RAB9B, ADRA1B, CALR3, NOS2, LOC100294145, FAM167A-AS1, NRTN, TIGD3, LCA5,
FSD2, CYYR1, MSLN, PPM1N, CCDC27, DDX43, STK32C, SLITRK1, RPS8, CASP14, SEPTIN4, KRT37, IL3, NACAD, FAM99B, IGFBP1, ZNF615, S100A12, IYD, TCEAL7, CMTM2, ECRG4, CDNF, PLCZ1, IPO11,
PLA2G2E, ALLC, HOXA11, C8B, AZGP1, PURB, PRKACG, MTMR11, LY6D, ATP6V0A4, RSPH6A, PPP1R14C, THEM5, POU1F1, ITIH3, OLR1, DSC1, ERC2, ALDH3B2, FGFBP1, ACER1, LAMB3, HOXC9, FKSG29, RNF152
